Organism: Homo sapiens
Source: CM4AI KOLF21J CRISPRi Gene Perturbation Atlas, Harmonizome

Up-regulated genes (214):
ACER3, ACP2, ACTC1, ADGB, ADH1B, ADRA1B, AGTR1, AIRE, AKNAD1, ANGPTL8, ANKRD33, ANKRD55, APOB, APOBEC4, ARL5C, ARX, ATOH8, B4GALT4, BCL2L15, BDNF, BIRC3, BTG4, C1orf141, C2CD4A, CABP7,
CBY2, CCDC190, CCDC34, CCDC9B, CCNB1IP1, CCR8, CD53, CD68, CDH17, CDKN2B, CDV3, CEACAM8, CEP295NL, CFAP47, CLEC17A, CLN5, CNTF, CNTN6, CSAG2, CST1, CST5, CYSLTR1, DCAF4L2, DEFB108B, DIRAS3,
DLK2, DRD3, DSG1, DYNAP, EFTUD2, ERGIC3, ETV2, FAM120B, FAM180B, FAM90A11, FCAR, FETUB, FGF10, FOXC1, FOXD1, GABRD, GATA6, GGT5, GINS2, GJB1, GKAP1, GNA15, GOLGA7B, GP1BB, GPX4,
GRK1, GSTT4, H4C14, HES3, HGFAC, HKDC1, HNRNPH3, HNRNPU, HPX, HSPB6, HSPB7, ICAM2, IFIT2, IL10RA, IL12RB1, INIP, IRF5, ITGAL, ITGB5, ITPKA, IZUMO3, IZUMO4, KAZALD1, KBTBD3, KIF4B,
KNTC1, KRT27, LAIR1, LAMP3, LDHC, LILRB3, LOC124903317, LRRC61, LRRC74B, LST1, LTB4R2, MAB21L2, MEPE, MFAP1, MGAM2, MRPL1, MS4A2, MS4A5, MS4A6E, MUC5B, MYO1G, MZB1, NPAT, NPPB, NXPE1,
OASL, OPN5, OR10C1, OR2L3, OR4F17, OR51B5, OR51I2, P2RX2, P2RY8, PAX2, PCCB, PHB1, PHKA1, PIGA, PKP3, PLXNB3, PNPLA1, PPIB, PPP1R14C, PRG2, PRSS33, PRSS38, PTGDR2, PTH1R, RACK1,
RGS13, RNH1, RRAD, RSPH4A, RTL9, RTP4, SEPTIN12, SERPINB7, SERPIND1, SH2D1B, SH3BP5, SHH, SIRPB1, SLC22A16, SLC26A9, SLC30A4, SLC38A9, SLC3A2, SLC6A3, SLC6A4, SMIM9, SNX25, SOSTDC1, SPATA31E1, SPEGNB,
SSTR3, ST7, STAP1, TAF12, TCF21, TERF1, TFAP4, TGM1, TM4SF4, TM4SF5, TMEM14B, TMEM151A, TMEM271, TMEM278, TMEM86A, TNNI1, TOPAZ1, TPPP2, TRIM50, TRIM77, TRPM5, TSLP, TSNAXIP1, TWIST1, UBE2NL,
ULK2, VPS33A, VSX1, WDFY4, WFDC6, WNT10B, XAB2, YWHAH, YY1AP1, ZC3H12D, ZNF133, ZNF593OS, ZNF713, ZP2

Silenced gene: FADS2
